Set: PRKACA KO MOUSE GSE2413 SAMPLE 940
Species: Mus musculus
Database: KEA3, kinase perturbations GEO library
Content: genes that change after a single kinase is perturbed (GEO study)

Genes (357):
1200015M12Rik, Prmt2ip, 3930401B19Rik, A630072M18Rik, Abcb1a, Abcb1b, Ablim1, Acads, Acer2, Actn2, Adcy6, Adgrg3, Agfg1, AI837181, Aim2, Amot, Ankrd44, Anxa11, Anxa6, Ap1ar, Appl2, Arhgap4, Arhgap45, Arhgef1, Arid5a,
Arpc3, Atp8a2, Atp9b, Baz2b, BC005685, Bcl2l11, Bloc1s1, Bnip3l, Btg1, Btg2, Bzw2, C79468, Cacna1c, Cacnb3, Carhsp1, Ccm2, Ccng2, Ccpg1, Ccr7, Ccr9, Cd1d1, Cd28, Cd300lf, Cd37, Cd53,
Ceacam1, Celf2, Cerk, Chd7, Chmp1b, Chrnb1, Clk1, Cln3, Cmtm6, Cnn2, Cnot6l, Cotl1, Cox7a2l, Cpt1a, Crem, Crip1, AIM1, Csad, Ctla2a, Ctla2b, Ctla4, Ctsa, Ctse, Cxcr6, Cyb5a,
Dennd2d, Dgka, Dip2b, Dlgap4, Dnai4, Dnajc15, Dnase2a, Dok2, Dpp4, Dppa2, Dppa4, Dusp1, Dusp10, Dync1i2, Dynlt5, E430024C06RIK, Eci2, Edaradd, Emb, Endou, Eps8, Epsti1, Ercc5, Esm1, Esyt1,
Ets1, Evi2a, Fam107b, Fam117a, Fbxl12, Fermt3, Fos, Foxo1, Frat2, Fyb1, Gabarap, Gadd45a, Gata3, Gba1, Gbp6, Gbp8, Gfi1, Glrx, Gm11944, Gm15498, GM19420, Gmfg, Gmip, Gnai3, Gnb4,
Gpam, Gpsm1, Gpsm3, Gramd1a, Gramd2b, Greb1, Gstt2, Gypc, Gzma, Gzmb, H1f2, H2-T23, H2ac25, H2bc27, H2bc4, Hacd2, Hbp1, Hcls1, Hes1, Hivep1, Hmgcs2, Id2, Ifi47, Ifit1, Ifnar1,
Ifngr1, Ift20, Igtp, Il12rb1, Il16, Il2rg, Irf8, Isg15, Isy1, Itgb2, Itk, Itm2c, Itpkb, Jak2, Kat6b, Kcnn4, Lamp2, Laptm5, Ldlrap1, Lgals7, Lgals9, Lime1, Lims2, Lipa, Lmo4,
Lpxn, Lrp10, Lrrk2, Ltk, Maged1, Man1a, Map1lc3b, Marcksl1, Mcub, Mef2d, Mgst2, Mlec, Morf4l2, Mrtfa, Ms4a6b, Mta3, Mxd4, Myb, N4bp2l1, Nabp1, Naip2, Naip5, Naip6, Natd1, Nbeal2,
Ndst2, Neat1, Nedd9, Nin, Nmi, Npc2, Nr3c1, Nr4a1, Nsun4, Nucb1, Olig3, Pafah2, Patj, Patz1, Pcmtd2, Pdcd4, Pde1b, Pdlim2, Pecam1, Peli1, Pglyrp2, Phkb, Pink1, Pitpnm1, Pld3,
Plekha2, Plekhg2, Plin2, Plin3, Pmepa1, Pmm2, Pnpla7, Pnrc1, Por, Pparg, Ppdpf, Ppm1m, Ppp1r18, Prdx5, Prkar1a, Prkca, Prkcq, Prkd2, Prr13, Psmb10, Ptk2b, Ptp4a2, Ptpn18, Ptpn22, Ptprcap,
Ptpre, Rac2, Ralgps2, Ramp1, Ramp3, Rapgef3, Rasa3, Rasal3, Rbpms2, Rgcc, Rgs2, Rhoh, Rnasel, Rnaset2a, Rnf130, Rnf145, Rps6ka1, Rsrp1, Rybp, Samsn1, Saraf, Sash3, Scel, Scg5, Sell,
Selplg, Serpinb9, Sesn1, Sesn3, Sgip1, Sgk1, Sh2d2a, Sh3kbp1, Shisa5, Sidt2, Sigirr, Sla2, Slain1, Slamf1, Slamf6, Slc22a3, Slc25a20, Slc2a3, Slc35d1, Slc37a3, Slfn2, Smc4, Socs3, Sp100, Spata13,
Spats2l, Spo11, Srgn, St6gal1, St8sia1, St8sia4, Stat1, Sting1, Stk17b, Sun2, Syt13, Tax1bp3, Tceal1, Tecpr1, Tex2, Tgtp1, Tktl1, Tmem140, Tmem229b, Tnfaip8, Tnfrsf18, Tpm4, Tpp1, Tprg1l, Tpst2,
Trafd1, Trat1, Trib2, Trim11, Trp53inp1, Trp53inp2, Trpv2, Tspan13, Tspo, Tspyl4, Tuba1a, Tubb2a, Tubb2a-ps2, Tubb2b, Txk, Txlng, Txndc16, Txnip, Ube2r2, Uggt1, Vps26a, Vps33b, Vps37b, Wdtc1, Wif1, Wipf1,
Yaf2, Ypel3, Ypel5, Zbp1, Zfp53, Zmynd8
